# Jak2 activemutant mouse GSE21842 sample 1901

Organism: Mus musculus
Source: Enrichr library Gene Perturbations from GEO
Set type: genes differentially expressed after knockdown, knockout, mutation or overexpression of the named gene
Resource: http://www.ncbi.nlm.nih.gov/geo/

Up-regulated or higher (262):
Lcn2 A730089K16Rik Ear3 Jun Pirb Clca1 Rccd1 Ffar2 Tspo2 Fcrl2 Gypa C77683 Mcts2 Trgv3 Kel Slfn4 Clec1b Rab44 1700047M11Rik Ifit3 Trgv4 Lrrn4 Klrk1 Dhx40 Anxa3
Erdr1x Ceacam10 Gimap4 Alas2 Clec7a Morn4 AI428898 Egr2 Klk1b9 Adgre1 Pdk4 Slc2a6 Ces2g Fbp1 Gm12185 Gchfr Slamf8 Orm1 Junb Rab6b Opn3 Rbm45 Ptgs2 Rnls Apol8
Hck Ear2 Ifitm6 Mrgpra2a Mpeg1 Slc40a1 Tmem87a Epb41l1 Epor Gna14 Sema3d Mt2 Oip5 Pram1 Rsad2 Ier2 Pilrb1 Rtn4rl1 Slc4a1 Ly86 Cd163 4930481A15Rik Hes1 GM19831 Ribc1
Cybb Gpc3 Ccr2 Cxcr3 P2ry6 Clec4a3 H2-Eb1 Slamf1 C1qc Gzma Tuba8 Ptger2 Met Slc24a3 Ankrd63 Hbb-b2 Apoc2 Tmem171 Cage1 Btg2 Irf8 Fcgr4 Nrp1 Nr4a1 Ifit1bl1
Prg2 Ifi30 LHFP G730007D18Rik Tmem178 Kcne3 Tfrc Dtx4 Dglucy Mcemp1 Csprs Lgals3 Eif2s3y Ptpro Gm19696 Ngp Dynlt2a3 AI447881 Wfdc21 Hspa1a Pilra Cst7 Treml4 Hddc3 Pdzph1
Gvin5 Lrg1 Col18a1 Cavin2 Epx Clhc1 Mmp8 Hvcn1 F13a1 Rec8 Samd14 Tlr13 Ltf Slamf7 Tcf7 Cda Gdpd3 Atp1b2 Fam3b Lypd6b Gm3579 Gm10482 Gm19544 Slc45a3 Il4
Stk35 BC100530 Ms4a6b Tlr1 Iigp1 Gcsam SIGLEC5 Fcna Speer1h Mefv Ccl4 Ap1s3 Krt80 Oosp1 Rhag Fosb Podxl 1600010M07Rik Hba-a2 Cxcl2 Kcnj14 Siglece Hesx1 Mt1 Panct2
Pik3ap1 Irf7 G530011O06Rik Stfa2l1 Bloc1s6 Slc11a1 Hp H2-Aa Rbks D730005E14Rik Cd74 Egr1 Plek2 Chi3l1 Piwil2 Egf Gpr18 LOC100038947 Bambi-ps1 Upb1 Fpr2 Hpn Camp Cd300lb Cd177
Gp1bb Pld4 Exd1 Trat1 8430426J06Rik Odad4 Clec4e Il1b Comp Apol11b Tmem150b AI839979 Igkv15-103 Slc38a5 Ddx3y Gm16316 Gm14022 Cpa3 Mmp9 Slc1a1 Klf1 Klrd1 Lpcat2 St8sia6 Gp5
Hbb-b1 Dynlt5 C230035I16Rik Cldn13 Plbd1 Ifi209 Tjp1 4930447I22Rik Trgv1 Gm4047 Csf1r Plcd3 Itgax Myh7b Mylk3 Ifi205 H2bc23 Gm5544 Syce1 Zc3h12d Ms4a6c Ccr7 Chil3 Aqp1 C3
Lilrb4a Slpi Zfp36 Ms4a4c Aif1 Apol9b Ms4a4b Ear12 Phlda1 Klf2 6030468B19Rik Pgcka1

Down-regulated or lower (338):
Htra3, Zfp691, 5430404G13Rik, Bace2, B430007K19RIK, B830007D08Rik, Trp53bp1, C230011H18Rik, Ptprf, 2810043O03Rik, Eps8l1, Heg1, Gm9873, Gm21953, Fam171b, Postn, 1810010H24Rik, Krt85, Nudt11, Dsg2, 9030425L15Rik, 6430501K19Rik, Tex15, Meiob, Elavl4,
AI120166, 4930588G05Rik, Npas2, Chad, Gm15122, D3Ertd740e, Npr2, 9630013D21Rik, Trim6, Xkr6, GM20021, Lancl3, Ide, Igf2r, Slc27a2, A630057N01Rik, Gem, Bank1, Nrk, Ighg2b, N4bp3, Atp2b4, Dsc2, Spint1, Pkp2,
8030497I03Rik, 5830400J07Rik, Mgme1, Blk, Atosa, Proca1, Pabpc4l, AA408251, Pakap, 9330161A08RIK, Vegfa, Gm16867, D9Ertd292e, Lrrtm2, BC023105, Ccdc73, Rps15a-ps6, Trim5, Fmn2, 9930024M15Rik, Abcg3, D930050J11, Angptl7, LOC100504841, D14Ertd725e,
4933411B09Rik, D7Ertd558e, Capn3, C80256, GM19913, Ldb2, Jdp2, C78115, B130040O20Rik, Thbs1, Dusp4, Nudt10, AA407331, Zfp456, 9030622M22Rik, Rftn2, D1Ertd564e, Snx5, Adgrg5, 5830443J22Rik, AU021001, Dubr, Afg2b, Sel1l3, Ankrd52,
Stx19, Igkv8-30, Khdrbs3, Unc5a, Kifc3, 5730405O12Rik, Trim30b, Dennd2a, Samd5, Xlr3b, Spin2-ps2, Ssxb1, Klf12, D130051D11Rik, Panx2, 9430029E18Rik, Zfp600, Krabd5, Kcnip3, Tgfb3, Fsd2, 6720407P12Rik, C030043A13Rik, Zfp712, C130051F05Rik,
Fads3, Phldb2, Nat1, Sult2b1, Slc25a31, Mela, D9Wsu90e, 4632427E13Rik, Tmie, Ighg1, Hdgfl3, Igkv6-23, Ccnb1ip1, Errfi1, Ttc39a, Hspb8, Trpc6, C78692, Sdc4, Klhl32, Greb1, C79946, Zfp532, BC023969, Airn,
D5Ertd798e, Prkaa2, Iglc2, Sh3gl3, Masp2, D130062J10Rik, Zfp354a, Lmo7, Neb, Arhgef16, C130068B02Rik, D330040H18Rik, AA407881, Ndrg4, Zfp874a, Ddx4, Cep250, Trim12a, Cracdl, Tlcd5, B430203I24Rik, A930004J17Rik, Gm4354, C78704, 2900006B11Rik,
Trim30d, C430042M11Rik, C130057M05Rik, 5930427L02Rik, Lrmda, A130012E19Rik, Spaca1, Zfp783, Gria2, Zfp619, Corin, A330075M08Rik, Cfap57, Ighg, Bhlhe40, Cd14, Shisa9, Ccn3, Ocln, 2310050P20Rik, Adrb2, Bag3, Tspan12, Hoxb6, Igkv12-46,
AI451458, 4833419E13Rik, Sla2, Foxa3, 8430408J09Rik, Cfap300, Cap1, 5730410E19RIK, Rab39a, A430108E01RIK, 5830436I19RIK, Pla2g4b, 4930480K15Rik, AU021760, Slc13a2, Igkv1-117, Hsph1, 2900092N22Rik, Jchain, 2900072G11Rik, AL023008, Gbp6, GM20120, 9130004J05Rik, LOC553089,
Tox, Zcchc3, Slc6a15, Gbp10, Chrnb1, 6030487A22Rik, B930096F20RIK, Tmem121b, B930012P20Rik, Smim48, 5330406M23Rik, BC018473, Plcxd2, Polr3f, H2-T7, D5Ertd255e, Ppp2r2b, GM19729, Syt9, Entpd4, D1Ertd75e, B930025B16Rik, Serpinh1, Trim34a, Pfn2,
Btla, Pgr, 5930405F01Rik, Lrrc8e, 4930447C04Rik, AY036118, C130078N14, Gbp8, D5Wsu152e, Hormad2, Unc5cl, Tns2, Tgm2, 5830408B19Rik, Cpne8, 2310008B10Rik, Fam167a, Emcn, Ifi44l, 2310076G05Rik, Agmo, A130009I22Rik, A930012M21Rik, Als2cl, Pou2af1,
Bpifc, Cxcl12, Gm4274, D7Ertd183e, Wfdc2, Mkrn3, Rsl1, Zfp429, Kif21a, D530037H12Rik, Ctso, Plet1os, Clu, B930053N05Rik, LOC640746, 130004C03, D030028M11Rik, Pygm, Fxyd1, Cables1, Tshz3, Ssu72, C430003N24Rik, Fgfbp3, Smoc1,
Eif2s1, Gm4983, 2310079F09Rik, Lbp, Ggt1, Slc52a3, BC026600, LOC433053, BC028789, GM7111, Faxc, Col1a2, B230354O11Rik, C030027H14Rik, Ptprm, Ccdc117, Xist, Nbea, AA409368, Polr3gl, Gask1b, Lax1, Pcp4l1, 9630019E01Rik, Zfp354b,
Slc16a12, A330106F07Rik, BC046401, 4931406E20Rik, Slc5a9, Mtmr9, AU014876, Atp10d, LOC75771, Prkg1, Upk3bl, Gm1070, 2810455B08Rik

Study: GSE21842
